triprolidine-7008
Homo sapiens, Harmonizome dataset CMAP Signatures of Differentially Expressed Genes for Small Molecules

Set type: small molecule perturbation
Association: gene-small molecule associations by differential expression of gene following small molecule perturbation
Measurement: gene expression by microarray

Increased expression (99):
LIG3, KLF2, PRPF18, NFE2L3, PDLIM7, CPM, ZNF230, IL6R, ZBTB22, ZNF227, PGAP1, SPHK1, STK17B, APP, FZD7, SASH1, ZNF41, SLC25A37, ZBTB14, MUM1, MOCS1, MEAK7, EVA1B, CCP110, DTNA,
PLPP3, LZTR1, FBXO11, HNRNPU, FKBP10, PDGFA, SLC6A6, SLC27A6, SIGLEC5, FEZ1, SIGLEC7, DUSP2, IL4R, PEX5, FOXO1, ZNF592, HSP90B1, TRAPPC10, NEB, DCTN1, PGPEP1, COPZ2, PER3, G3BP1, SETX,
RALGDS, RRBP1, SNX13, HBP1, RELB, GABPA, PRSS22, GOLGA8B, CFAP410, CA5BP1, STAT5B, APBB2, CCDC186, SCHIP1, PHLDB1, ABCF2, ZNF287, GMEB1, KIF3C, FAM169A, GLS, KIF1C, ADGRL1, RNF122, ARNT,
S100A13, ENC1, IRF5, NF2, CCPG1, RNF39, PRKAR2A, GLCE, IL23A, BCL2L2, CBX8, EDNRA, SLC20A2, ADM2, PTPRA, CTDP1, MBD1, VDAC3, RANGAP1, NUDT18, MEFV, REST, ACVR2B, PPP2R5B

Decreased expression (99):
ABCA5, AP1S1, APH1A, ARHGEF10L, ATAD5, ATP8B2, BAX, BBS10, BIK, C2CD2, CALCOCO1, CARS2, CASP3, CASZ1, CBLL1, CEP170B, CILK1, CLASP1, CLN6, CYBC1, DAPP1, DENND5A, E2F3, EPN3, EPPK1,
FAAP24, FAM86C1P, FLVCR2, GINS4, GMIP, GTF2A1, GYS1, H2AC14, H2AC8, HIRA, HMOX1, IFNGR2, IRF2BP1, IRF7, IRF9, KIFC1, KIZ, KLHL12, KMT5A, KRI1, LRRC61, LSM14B, LY6G5C, MACO1, MAMLD1,
MAP3K14, MAP3K2, MAP3K20, MAPKBP1, MB, METTL25B, MLYCD, MTCL1, MTMR11, MXD3, NOTCH1, NUBPL, PBLD, PELI1, PHLPP1, PIP5K1A, PLCG2, POLR1B, PPP1R3C, RAD54L, RCBTB1, RECQL4, RETSAT, RIBC2, SGTA,
SLC16A2, SLC38A10, SLC9A1, SLC9A2, SP140L, STAG3, TAF13, TCTA, TEAD1, TESK1, TIMM10B, TRAPPC11, TRAPPC13, TTLL1, TWF2, UBE2L6, URGCP, VPS33A, VPS39, YEATS2, ZDHHC18, ZFAND3, ZNF652, ZNF8
